Marimastat
Homo sapiens, Harmonizome dataset DeepCoverMOA Drug Mechanisms of Action

A tricarboxylic acid triamide that has formula C15H29N3O5. (Chemical Entities of Biological Interest Ontology, CHEBI_50662)

Link: https://pubchem.ncbi.nlm.nih.gov/compound/119031
Set type: drug perturbation
Association: gene-small molecule associations by differential expression of gene following small molecule perturbation
Measurement: protein expression by mass spectrometry

High expression (100):
- YME1L1 (YME1 like 1 ATPase)
- ERVMER34-1 (endogenous retrovirus group MER34 member 1, envelope)
- RAET1G (retinoic acid early transcript 1G)
- PRELID1 (PRELI domain containing 1)
- PRELID3B (PRELI domain containing 3B)
- SLC25A28 (solute carrier family 25 member 28)
- PIP4P2 (phosphatidylinositol-4,5-bisphosphate 4-phosphatase 2)
- AREG (amphiregulin)
- TMEM63A (transmembrane protein 63A)
- DNAJC15 (DnaJ heat shock protein family (Hsp40) member C15)
- SLC7A11 (solute carrier family 7 member 11)
- NIBAN1 (niban apoptosis regulator 1)
- SLC1A4 (solute carrier family 1 member 4)
- AXL (AXL receptor tyrosine kinase)
- USP19 (ubiquitin specific peptidase 19)
- MAP3K20 (mitogen-activated protein kinase kinase kinase 20)
- TMEM242 (transmembrane protein 242)
- CD55 (CD55 molecule (Cromer blood group))
- SLC25A39 (solute carrier family 25 member 39)
- MBLAC2 (metallo-beta-lactamase domain containing 2)
- ARFIP1 (ARF interacting protein 1)
- SLC9B2 (solute carrier family 9 member B2)
- SLC35B1 (solute carrier family 35 member B1)
- STEAP2 (STEAP2 metalloreductase)
- SDC1 (syndecan 1)
- ZMAT3 (zinc finger matrin-type 3)
- RMND5B (required for meiotic nuclear division 5 homolog B)
- KITLG (KIT ligand)
- FN1 (fibronectin 1)
- CMC1 (C-X9-C motif containing 1)
- FERRY3 (FERRY endosomal RAB5 effector complex subunit 3)
- AOC1 (amine oxidase copper containing 1)
- MLPH (melanophilin)
- NCBP2AS2 (NCBP2 antisense 2 (head to head))
- APOOL (apolipoprotein O like)
- SCAND1 (SCAN domain containing 1)
- CEBPZOS (CEBPZ opposite strand)
- SEMA7A (semaphorin 7A (JohnMiltonHagen blood group))
- SDC4 (syndecan 4)
- AFAP1L1 (actin filament associated protein 1 like 1)
- SETD6 (SET domain containing 6, protein lysine methyltransferase)
- ASNS (asparagine synthetase (glutamine-hydrolyzing))
- ARHGAP23 (Rho GTPase activating protein 23)
- PIGA (phosphatidylinositol glycan anchor biosynthesis class A)
- LAMA3 (laminin subunit alpha 3)
- SLFN5 (schlafen family member 5)
- OTUD5 (OTU deubiquitinase 5)
- ATPSCKMT (ATP synthase c subunit lysine N-methyltransferase)
- WASF3 (WASP family member 3)
- KMT5A (lysine methyltransferase 5A)
- ICOSLG (inducible T cell costimulator ligand)
- SLC25A32 (solute carrier family 25 member 32)
- UPP1 (uridine phosphorylase 1)
- OCIAD2 (OCIA domain containing 2)
- TIMM17A (translocase of inner mitochondrial membrane 17A)
- FLYWCH1 (FLYWCH-type zinc finger 1)
- AP4S1 (adaptor related protein complex 4 subunit sigma 1)
- PSAT1 (phosphoserine aminotransferase 1)
- LATS2 (large tumor suppressor kinase 2)
- MELTF (melanotransferrin)
- IQGAP2 (IQ motif containing GTPase activating protein 2)
- PEX7 (peroxisomal biogenesis factor 7)
- P3H2 (prolyl 3-hydroxylase 2)
- NOSIP (nitric oxide synthase interacting protein)
- PNPLA8 (patatin like domain 8, phospholipase A2)
- MDM2 (MDM2 proto-oncogene)
- PCK2 (phosphoenolpyruvate carboxykinase 2, mitochondrial)
- CEBPB (CCAAT enhancer binding protein beta)
- FUT1 (fucosyltransferase 1 (H blood group))
- ZHX2 (zinc fingers and homeoboxes 2)
- ABHD13 (abhydrolase domain containing 13)
- FCHSD1 (FCH and double SH3 domains 1)
- EEF1AKMT4-ECE2 (EEF1AKMT4-ECE2 readthrough)
- ZFP90 (ZFP90 zinc finger protein)
- NDUFB6 (NADH:ubiquinone oxidoreductase subunit B6)
- KRT222 (keratin 222)
- TIMM23 (translocase of inner mitochondrial membrane 23)
- DNASE2 (deoxyribonuclease 2, lysosomal)
- SEMA6B (semaphorin 6B)
- GDF15 (growth differentiation factor 15)
- PLAAT3 (phospholipase A and acyltransferase 3)
- CENPI (centromere protein I)
- FBXL14 (F-box and leucine rich repeat protein 14)
- COXFA4 (cytochrome c oxidase associated subunit FA4)
- TMEM132A (transmembrane protein 132A)
- CNTROB (centrobin, centriole duplication and spindle assembly protein)
- CTSL (cathepsin L)
- KLHDC2 (kelch domain containing 2)
- TMEM186 (transmembrane protein 186)
- NBR1 (NBR1 autophagy cargo receptor)
- DMTF1 (cyclin D binding myb like transcription factor 1)
- CFAP58 (cilia and flagella associated protein 58)
- GTPBP2 (GTP binding protein 2)
- FAAH (fatty acid amide hydrolase)
- UBXN2A (UBX domain protein 2A)
- SERPINE1 (serpin family E member 1)
- MED22 (mediator complex subunit 22)
- CNNM4 (cyclin and CBS domain divalent metal cation transport mediator 4)
- COX7A2L (cytochrome c oxidase subunit 7A2 like)
- CARS1 (cysteinyl-tRNA synthetase 1)

Low expression (100):
ENO1, TANC2, TSPAN5, MIIP, RGN, TSPAN14, ARHGEF3, TSPAN15, ADAM10, DKK1, ALMS1, FCHO1, ACTN2, FBXL15, HSP90AA4P, NAAA, GCH1, MYNN, PSRC1, LTN1, AZGP1, CCDC90B, PTMA, KLHL21, TSPAN4,
FAM120C, SIRT2, MXRA7, CHCHD4, USP42, TNNC2, SERF2, BCO2, CBX3, KIAA0513, ZNF518A, LYPLA2, PLK2, B3GAT3, GAS2L3, MAP3K1, ATXN7, RAD23B, SAT2, ANKRD10, KPNA5, C1orf50, YBX3, BCORL1, POLR2D,
PGAM1, MCEE, CADPS, PHLDB3, ZNF367, MACC1, BAHCC1, RNF126, ST13, ADAM9, SMIM19, KIAA0232, WRAP73, SPC24, CCNE1, ILF2, TCTN3, TAF1D, PROSER3, HM13, NSUN3, PFDN1, CCNT1, HAUS8, USP47,
CYB5B, RPS18, MRFAP1, RBIS, ATP7A, HMGXB3, NPHP3, HAUS1, PRMT2IP, IL13RA1, ZNHIT6, RAD51, YKT6, FGFBP1, CENPM, GPN3, C6orf136, KAT6B, CLCN3, EIF4EBP2, AAGAB, LMX1B, LSM3, CHD8, DYNLRB1
